Gene set: SLC7A7
Species: Homo sapiens
Database: Harmonizome dataset LINCS L1000 CMAP CRISPR Knockout Consensus Signatures
Description: solute carrier family 7 (amino acid transporter light chain, y+L system), member 7. The protein encoded by this gene is the light subunit of a cationic amino acid transporter. This sodium-independent transporter is formed when the light subunit encoded by this gene dimerizes with the heavy subunit transporter protein SLC3A2. This transporter is found in epithelial cell membranes where it transfers cationic and large neutral amino acids from the cell to the extracellular space. Defects in this gene are a cause of lysinuric protein intolerance (LPI). Alternative splicing results in multiple transcript variants. [provided by RefSeq, Jul 2011] (NCBI Entrez Gene Database, 9056)
Link: https://ncbi.nlm.nih.gov/gene/9056
Set type: gene perturbation
Association: gene-gene associations by differential expression of gene A following perturbation of gene B
Measurement: gene expression by L1000 assay

Increased expression (250):
GOLGA8A ADIRF SCGB2A2 NEAT1 XIC ARHGAP29 HSPA1A GAPDH G0S2 KRT14 TNS3 MYO1B NOTCH2NLA DDX21 MIR22HG MGLL DOCK9 IRS1 NBPF10 NPIPA1 AHNAK PKD1P1 SLC20A1 FABP4 ASPN
SWAP70 EMP1 HMOX1 AREG CASP2 PNN SLC30A1 LRRFIP1 SLC38A1 CST6 TIMP3 GPRC5A DSP NKTR AMOTL2 DYNLL1 S100A2 CXCL14 MCM2 TWIST1 GULP1 DDX3X PPL ADGRF5 RSRP1
BEX1 MET HEATR1 PLAAT3 HSPB8 EHD3 CCNA2 SERINC5 PNISR IGF1R SFTPB EMP2 NAV2 INSR TNFRSF10B RHBDF1 MYO6 THBS4 FLRT3 CPT1A APOD DMTF1 NNMT FBLN2 GOLIM4
AOPEP MKNK2 SPINK1 TRIO CYP4B1 PLXNA1 RUFY3 TCF4 BRD2 SLC31A2 PEG10 EZR EIF5B SLC35D1 APOLD1 PELI1 LRP4 BCAR3 CRIP1 INHBA PSD3 ANKRD11 BGN TFRC ZFC3H1
ABCC5 CXCL2 TBC1D9 CAV2 EIF6 KRT17 ZNF423 MECOM VAMP1 IFI27 SLC2A6 IL1R1 ACSL1 NFAT5 PAPSS2 FADS3 RABGGTB LONP2 SOX4 SYBU HNRNPA1 FN1 WSB1 KLHL24 CCL19
SEC14L1 MAPK8IP3 FBXW12 ACKR3 KDM6A NFIB ARHGEF40 SLC75A1 MT1E SLC1A1 ENOPH1 STC2 ADCY9 SH3BP4 CAV1 CDV3 CTSA SMC1A TAF1D FUBP1 ZMAT3 RBM6 CD9 CHD4 CDKN1A
OGT FGL1 LAMP5 SVEP1 PFKFB3 CTSZ MB DST GLA SLIT2 SEMA6A FGFR1 PTPN13 INHBB ISG15 MSANTD2 PTPRE MPDZ PIEZO2 TSPO LRP8 CCNL2 DKFZP586I1420 JAG1 TNC
DLG1 SCUBE2 TUBB2B THBD PPARG LAMB1 MT1X PLS3 SPAG9 BICD2 GRB14 PPP2CA CA12 KDM5A EIF4G1 ARHGEF10 SLC12A2 AHR NFATC3 GAREM1 CPSF6 SAMD4A RBM26 PCDH17 ATP1B3
PRRC2C HK2 ZNF395 THAP9-AS1 IGF2R TXN HNRNPAB SGCE DHX15 RRAGC PILRB NOTCH1 PLEKHM1 PPFIA1 USP22 SIGLEC15 IP6K2 RPS27L TACC2 TSC22D2 FBXO2 WDR19 DKK1 ZC3H11A HNRNPDL
NAXD SERTAD2 TENT5A MAOA DDAH1 SS18L1 HEY1 HELLS FHL2 EVA1B SNX1 GPX7 FRYL CYB5R2 ACADVL SCD5 CYP2B6 CYP2C8 LAMB3 ENTPD4 CHD1 PAPSS1 IER5 ZNF281 NMNAT2

Decreased expression (249):
CASP10, LTF, DLK1, TNFSF10, NIBAN1, EIF1AY, LCN2, PDZK1IP1, CCL5, SNCA, LAPTM4B, LPAR6, OLFM4, CD2, AKR7A2, RPS4Y1, ACP3, GPR65, TMEM158, SAMSN1, ALOX5AP, HBD, GIMAP6, IFITM1, RNF167,
APOBEC3G, CPVL, RNASE6, RARRES1, SERPINE2, GYPC, S100A9, CCR2, CD48, CASP1, GIMAP4, KDM5D, ALDH1A2, IDO1, COG7, TARP, CHEK2, CD8A, EPHB2, DEFA6, CXCL11, XCL1, LCP2, IGFBP2, MGAM,
DIRAS3, SLC44A4, ZDHHC4, SLC15A2, CCNB1IP1, JCHAIN, ACE2, GZMA, KCNMB1, MXRA7, FCGBP, BBOX1, PTPN22, WT1, BIRC5, NBL1, CLCA1, ITK, DLGAP5, DEFA5, AK4, TRIB2, GBP1, TFF1, SVIL,
CDC20, MS4A6A, RFC2, TMEM14B, CYBRD1, LCP1, MAP7, BLVRB, KYNU, CSGALNACT1, RGS10, HNMT, CD1D, SLC2A4RG, HAUS4, FABP7, EPHX2, HERC5, AKR7A3, ERAP2, CD300A, MYB, ECI2, GASK1B, PRKCA,
KLRB1, SLAMF7, BCL11B, CCR5, CST7, GZMK, CNN1, LSP1, CTSS, FYB1, TIMM22, TLE4, COL4A6, IL15, DCK, BIN2, CXCL10, GPR18, SLC25A11, GABRP, MS4A4A, SRC, RPA2, PKIG, RPS5,
NUSAP1, SKIC8, GMPR, COL1A2, PRF1, BAMBI, ALAS2, SAMHD1, FGL2, TLR1, CCT4, CD74, GPR171, C1QA, OGFOD3, SLC6A8, HLA-DQA1, TRMT2B, RAB27A, BTN3A3, TMOD1, CAPZB, PADI2, GPM6A, TAL1,
DENND2B, DPYD, PRKAR2B, SPON1, TCEAL1, FCN1, PITX1, CASC3, RTP4, DES, SORT1, MLF1, LGALS13, SFRP1, MGAT4A, NKG7, TADA2A, GUCY2C, CCL20, PIP5K1B, USP18, PSPH, REG3A, IFI16, AOC1,
H1-10, CXCL12, GALNT12, PRDX4, HMMR, TCF21, ARRB2, LSM2, GALNT3, PRUNE2, ITGAM, ADAMDEC1, PRKCH, SLC22A4, NUP37, TRMT5, IL10RB, CEACAM8, NKX3-1, CETN2, GALC, IL18RAP, TIMM9, IFITM3, DNASE2,
PPP3CB, TMEM38B, DCXR, IGSF6, NDFIP1, SLC2A5, BPI, MRPL40, AGPAT1, IL2RB, LYZ, EPAS1, PRKACB, RNASE1, PECR, MEIS2, MMP12, LGALS2, S100A12, ATP8B4, SI, SLC47A1, IL33, SELL, CD86,
VCAM1, GZMB, IFI35, GIPC2, PCSK1N, PAK1, LMOD1, DYRK4, CAMK1, RNF144A, MUC16, BTN3A1, ITGA4, PDLIM3, SPCS1, CNOT4, MPP1, ARID4A, MAGEA3, CCNG1, DHTKD1, PUF60, RPA3, CD38
